PIGM
Homo sapiens, Harmonizome dataset CM4AI KOLF21J CRISPRi Gene Perturbation Atlas

phosphatidylinositol glycan anchor biosynthesis, class M. This gene encodes a transmembrane protein that is located in the endoplasmic reticulum and is involved in GPI-anchor biosynthesis. The glycosylphosphatidylinositol (GPI)-anchor is a glycolipid which contains three mannose molecules in its core backbone. The GPI-anchor is found on many blood cells and serves to anchor proteins to the cell surface. This gene encodes a mannosyltransferase, GPI-MT-I, that transfers the first mannose to GPI on the lumenal side of the endoplasmic reticulum. [provided by RefSeq, Jul 2008] (NCBI Entrez Gene Database, 93183)

Set type: gene perturbation
Association: gene-gene perturbation associations by differential expression of gene A following perturbation of gene B
Measurement: gene expression by RNA-seq

Increased expression (221):
OR2A1, OR8A1, CABP4, PGAM4, TRIM15, OR1A1, TNNI1, SSTR1, GLYAT, KRT23, KLRK1, CTRC, SCGN, ELAVL4, GPR4, TMPRSS11D, FAM187B, SRMS, PARP3, ASB15, FGD2, ZNF492, CCDC68, UCP1, KMT2A,
PCDH8, BET1, GLRA3, RGPD4, LGI1, DLL4, S100A1, OR5V1, GSTT2, PTGER1, OR13C2, TRPV6, TUBB8, SLC30A2, ASPA, DIRAS3, MFAP5, MYOM3, FHL5, RFPL3, PTGFR, SPACA7, PCDHA8, COXFA4L3, H3-5,
EMSY, STING1, HBG2, VGLL2, ZNF223, RHCG, OR2T8, FOXN4, HTD2, DNAAF8, CIROP, NHERF4, C17orf113, LOC122526780, CFAP97D2, SPAAR, RHEX, H3C14, LHFPL7, VXN, SLC2A5, SMPX, IGSF23, ZNF257, TFEC,
CXCL16, CBLN3, ANXA10, OLAH, TNFRSF19, CLDN5, PTPRC, PIWIL3, SPDYC, CCR3, FOXC1, MYL10, ZNF705A, MRAP2, DYNAP, GDF7, PGA5, C9, S100P, GGT6, F2RL3, COMP, NPPA, GP1BA, HELT,
BMX, THBD, LRRC32, PLA2G4E, HSPB9, CALML6, CALML5, MC5R, FBXO47, C5AR2, UTS2R, PLGLB1, NUTM2B, CCL15, SCUBE2, TRADD, CPA2, NPBWR1, HSPA1L, CXCR4, ARR3, AQP3, CD248, KCNS1, OTC,
EXTL1, PSKH2, OPRK1, PCDHGA4, EDN1, EVPLL, RGS13, BSPH1, CFAP54, TGM6, PADI1, ZPLD1, MMEL1, WFDC1, ANGPTL3, GBX2, SOX30, LMX1A, MYL3, GOLGA8Q, TIGIT, RNASE6, DDX53, GRIFIN, OR56A5,
ST18, HTR4, TF, CTSE, SLC25A31, CHAD, FAT2, FGF17, CHAT, QRFP, ITPKA, RNF148, NKX6-3, SERPINB7, SYTL5, JPH4, ZNF322, MOGAT3, GRIN3A, BLOC1S6, C17orf78, ARRDC3, TNFRSF21, NOS1AP, CDS2,
TRAF3IP3, SLC9A2, OR2AG2, ELAVL2, ZBTB40, UFSP2, SLC67A2, CHIC2, SLC6A1, DNAH8, ZNF100, MYG1, MTMR9, EPS15L1, ZNF439, CECR2, APP, MACF1, RBSN, LRRC47, SIL1, NAIP, WDR45, DCAF10, TRAPPC4,
SHISA2, TNXB, SRPK2, ILDR1, CEBPZOS, MMADHC, SLC35A2, ANP32B, NALF1, IQGAP3, WSCD1, ARAP2, MRPL54, MICALL2, TMEM120A, GALNT14, LPCAT4, SLC50A1, CHM, EDRF1, MCF2L

Decreased expression (92):
FSCN3, HHAT, MYCT1, TMEM114, LRRC4, KCNA3, SLC22A1, DGAT2L6, KCNK15, GRM6, NPIPB8, IMPG1, TSHZ1, RGPD3, TPM4, TMEM229A, RASL10A, GRHL3, COLEC10, BTN1A1, ZEB2, COX7A1, LRRC55, TRPV5, HAS1,
GH2, ARHGAP20, SHOX2, CD52, AMH, PLCD4, KCNK7, GMFG, GRIN1, SPMIP1, SMIM22, HHATL, LIPT2-AS1, ETV7, CBY1, PHETA1, TM7SF3, MIDN, POLA1, TCIRG1, EPHA10, CD101, CBARP, HMCN2, ZFTRAF1,
CLPB, PIGL, NTAN1, DDX46, PIP5K1B, PHEX, TTC31, HAGH, CPT1B, SMIM38, FABP7, SKIDA1, SYTL2, SYNDIG1, VSTM2B, LIMS2, C1QTNF12, JAG2, LCAT, KIF14, TFPT, PHC2, RPA3, GTF2F1, VWA5A,
SLC25A22, STAMBP, POU5F2, AMACR, ZNF471, STIL, CDKL4, LRRC28, C16orf95, NME7, TSNAXIP1, MAPK1IP1L, CEP250, TMEM106A, KRABD4, SHROOM2, HMG20A
